Organism: Homo sapiens
Source: Enrichr library LINCS L1000 Chem Pert
Set type: genes differentially expressed after treatment with a drug or compound
Resource: https://clue.io/

Up-regulated or higher (132):
- ABCC6 (ATP binding cassette subfamily C member 6)
- ABHD6 (abhydrolase domain containing 6, acylglycerol lipase)
- ABR (ABR activator of RhoGEF and GTPase)
- ACAA2 (acetyl-CoA acyltransferase 2)
- ACLY (ATP citrate lyase)
- ACTL7A (actin like 7A)
- ADCY2 (adenylate cyclase 2)
- ADCY3 (adenylate cyclase 3)
- ADCYAP1 (adenylate cyclase activating polypeptide 1)
- ADH5 (alcohol dehydrogenase 5 (class III), chi polypeptide)
- AGRN (agrin)
- ANGEL2 (angel homolog 2)
- ANK2 (ankyrin 2)
- ANXA2P1 (annexin A2 pseudogene 1)
- ANXA2P2 (annexin A2 pseudogene 2)
- AP3S2 (adaptor related protein complex 3 subunit sigma 2)
- APOF (apolipoprotein F)
- ARFGAP1 (ARF GTPase activating protein 1)
- ARHGAP12 (Rho GTPase activating protein 12)
- ARSL (arylsulfatase L)
- ASRGL1 (asparaginase and isoaspartyl peptidase 1)
- ATP6V0A1 (ATPase H+ transporting V0 subunit a1)
- BCAS3 (BCAS3 microtubule associated cell migration factor)
- BIRC2 (baculoviral IAP repeat containing 2)
- BTBD2 (BTB domain containing 2)
- BTF3P11 (basic transcription factor 3 pseudogene 11)
- C11ORF48
- C2CD5 (C2 calcium dependent domain containing 5)
- C6orf62 (chromosome 6 open reading frame 62)
- CALU (calumenin)
- CAPG (capping actin protein, gelsolin like)
- CAPN10 (calpain 10)
- CAPRIN1 (cell cycle associated protein 1)
- CBLL1 (Cbl proto-oncogene like 1)
- CCDC25 (coiled-coil domain containing 25)
- CCKBR (cholecystokinin B receptor)
- CCL25 (C-C motif chemokine ligand 25)
- CCT8L2 (chaperonin containing TCP1 subunit 8 like 2)
- CCZ1 (CCZ1 vacuolar protein trafficking and biogenesis associated)
- CDH3 (cadherin 3)
- CDHR1 (cadherin related family member 1)
- CEP104 (centrosomal protein 104)
- CEP76 (centrosomal protein 76)
- CEP85 (centrosomal protein 85)
- CFH (complement factor H)
- CLEC16A (C-type lectin domain containing 16A)
- CLTB (clathrin light chain B)
- COLGALT2 (collagen beta(1-O)galactosyltransferase 2)
- COPS8 (COP9 signalosome subunit 8)
- COQ8A (coenzyme Q8A)
- CPD (carboxypeptidase D)
- CPED1 (cadherin like and PC-esterase domain containing 1)
- CRBN (cereblon)
- CYP2E1 (cytochrome P450 family 2 subfamily E member 1)
- CYP2W1 (cytochrome P450 family 2 subfamily W member 1)
- DENR (density regulated re-initiation and release factor)
- DICER1 (dicer 1, ribonuclease III)
- DMWD (DM1 locus, WD repeat containing)
- DNAH9 (dynein axonemal heavy chain 9)
- DNMT1 (DNA methyltransferase 1)
- DPM2 (dolichyl-phosphate mannosyltransferase subunit 2, regulatory)
- DRD2 (dopamine receptor D2)
- DTL (denticleless E3 ubiquitin protein ligase adapter)
- DYNC2LI1 (dynein cytoplasmic 2 light intermediate chain 1)
- EBNA1BP2 (EBNA1 binding protein 2)
- EI24 (EI24 autophagy associated transmembrane protein)
- ELAVL1 (ELAV like RNA binding protein 1)
- EPOR (erythropoietin receptor)
- EPS8 (EGFR pathway substrate 8, signaling adaptor)
- ERG (ETS transcription factor ERG)
- ERLIN1 (ER lipid raft associated 1)
- FAM149B1 (family with sequence similarity 149 member B1)
- FCAR (Fc alpha receptor)
- FGF14 (fibroblast growth factor 14)
- FOXN3 (forkhead box N3)
- FTSJ1 (FtsJ RNA 2'-O-methyltransferase 1)
- GFI1 (growth factor independent 1 transcriptional repressor)
- GRID2 (glutamate ionotropic receptor delta type subunit 2)
- HDGFL3 (HDGF like 3)
- HHEX (hematopoietically expressed homeobox)
- HK1 (hexokinase 1)
- HSP90B1 (heat shock protein 90 beta family member 1)
- HSPH1 (heat shock protein family H (Hsp110) member 1)
- IFNA2 (interferon alpha 2)
- IGHM (immunoglobulin heavy constant mu)
- IL17RC (interleukin 17 receptor C)
- IRS4 (insulin receptor substrate 4)
- ITGB3 (integrin subunit beta 3)
- ITPK1 (inositol-tetrakisphosphate 1-kinase)
- ITSN1 (intersectin 1)
- JAG2 (jagged canonical Notch ligand 2)
- JUN (Jun proto-oncogene, AP-1 transcription factor subunit)
- KCNQ1 (potassium voltage-gated channel subfamily Q member 1)
- KDM6A (lysine demethylase 6A)
- KLK2 (kallikrein related peptidase 2)
- MEAK7 (MTOR associated protein MEAK7)
- MELK (maternal embryonic leucine zipper kinase)
- MPZL1 (myelin protein zero like 1)
- NCKAP1 (NCK associated protein 1)
- NPBWR2 (neuropeptides B and W receptor 2)
- NR2F6 (nuclear receptor subfamily 2 group F member 6)
- NR4A1 (nuclear receptor subfamily 4 group A member 1)
- PCDH7 (protocadherin 7)
- PHGDH (phosphoglycerate dehydrogenase)
- PKP3 (plakophilin 3)
- PMP22 (peripheral myelin protein 22)
- PMPCA (peptidase, mitochondrial processing subunit alpha)
- PNLIPRP2 (pancreatic lipase related protein 2 (gene/pseudogene))
- POLD4 (DNA polymerase delta 4, accessory subunit)
- PPP2R5D (protein phosphatase 2 regulatory subunit B'delta)
- PRB1 (proline rich protein BstNI subfamily 1)
- PTK2B (protein tyrosine kinase 2 beta)
- RAD50 (RAD50 double strand break repair protein)
- RARB (retinoic acid receptor beta)
- RELB (RELB proto-oncogene, NF-kB subunit)
- SLC27A3 (solute carrier family 27 member 3)
- SMYD3 (SET and MYND domain containing 3)
- SNCA (synuclein alpha)
- ST3GAL6 (ST3 beta-galactoside alpha-2,3-sialyltransferase 6)
- STX1A (syntaxin 1A)
- SYTL2 (synaptotagmin like 2)
- TADA3 (transcriptional adaptor 3)
- TAFAZZIN (tafazzin, phospholipid-lysophospholipid transacylase)
- TATDN2 (TatD DNase domain containing 2)
- TJAP1 (tight junction associated protein 1)
- TNK2 (tyrosine kinase non receptor 2)
- TRAM2 (translocation associated membrane protein 2)
- TRAP1 (TNF receptor associated protein 1)
- TRAPPC3 (trafficking protein particle complex subunit 3)
- TRIM13 (tripartite motif containing 13)
- TRPM3 (transient receptor potential cation channel subfamily M member 3)
- ZNF586 (zinc finger protein 586)

Down-regulated or lower (64):
NOTCH1, TIMM9, TMT1A, ANAPC5, FKBP4, ATP6V0A2, BCAN, HUS1, BCL7A, CAST, TMEM97, APOOL, QTMAN, CSNK1A1, BCLAF1, GPR135, ATP5PO, CD59, FAM8A1, OPRM1, FARSA, SPP1, ATXN2L, ZNF451, ARL1,
CLINT1, GABRA4, ST3GAL5, FBN1, PMS2P3, HLA-DRA, TNFRSF4, SLC26A1, XBP1, ADAMTS8, NQO2, LAMB4, CDC73, ATP2A3, CA6, CD68, TNIP1, CD40, SMNDC1, CAMK2A, EPHX2, HNRNPL, IER3, HTR5A, CCHCR1,
CYP3A43, GFRA2, DPP6, YWHAE, ADRB3, CSRNP2, TICAM1, CDS2, COL18A1, G6PC2, LPGAT1, CHMP6, HSPG2, CDK6

Gene list: CPC006 U937 6H-sirolimus-10.0
